Organism: Homo sapiens
Source: Enrichr library LINCS L1000 Chem Pert
Set type: genes differentially expressed after treatment with a drug or compound
Resource: https://clue.io/

Up-regulated or higher (65):
- LMX1B (LIM homeobox transcription factor 1 beta)
- CCR1 (C-C motif chemokine receptor 1)
- MEIS3P1 (Meis homeobox 3 pseudogene 1)
- ELAC2 (elaC ribonuclease Z 2)
- DUOX2 (dual oxidase 2)
- DUSP26 (dual specificity phosphatase 26)
- ADAM17 (ADAM metallopeptidase domain 17)
- HESX1 (HESX homeobox 1)
- GYG2 (glycogenin 2)
- CYLD (CYLD lysine 63 deubiquitinase)
- BCL6 (BCL6 transcription repressor)
- TM4SF1 (transmembrane 4 L six family member 1)
- IL15 (interleukin 15)
- ZNF287 (zinc finger protein 287)
- CACYBP (calcyclin binding protein)
- KRIT1 (KRIT1 ankyrin repeat containing)
- ANAPC5 (anaphase promoting complex subunit 5)
- BCLAF1 (BCL2 associated transcription factor 1)
- KCNQ2 (potassium voltage-gated channel subfamily Q member 2)
- RTN3 (reticulon 3)
- EPS15 (epidermal growth factor receptor pathway substrate 15)
- SNHG20 (small nucleolar RNA host gene 20)
- ZNF468 (zinc finger protein 468)
- HUS1 (HUS1 checkpoint clamp component)
- CDC5L (cell division cycle 5 like)
- NRG1 (neuregulin 1)
- B4GALT1 (beta-1,4-galactosyltransferase 1)
- KNG1 (kininogen 1)
- ANKRD2 (ankyrin repeat domain 2)
- ANGPT2 (angiopoietin 2)
- TATDN2 (TatD DNase domain containing 2)
- BCKDHB (branched chain keto acid dehydrogenase E1 subunit beta)
- KERA (keratocan)
- DICER1 (dicer 1, ribonuclease III)
- NBR1 (NBR1 autophagy cargo receptor)
- OSBPL7 (oxysterol binding protein like 7)
- ATP6V0C (ATPase H+ transporting V0 subunit c)
- CCND2 (cyclin D2)
- ATP9A (ATPase phospholipid transporting 9A)
- DUSP7 (dual specificity phosphatase 7)
- AAGAB (alpha and gamma adaptin binding protein)
- ARF6 (ARF GTPase 6)
- HTR5A (5-hydroxytryptamine receptor 5A)
- ARID4B (AT-rich interaction domain 4B)
- FAM234B (family with sequence similarity 234 member B)
- ACAA2 (acetyl-CoA acyltransferase 2)
- LHCGR (luteinizing hormone/choriogonadotropin receptor)
- PROM1 (prominin 1)
- AP2S1 (adaptor related protein complex 2 subunit sigma 1)
- TCP11L1 (t-complex 11 like 1)
- PRPF18 (pre-mRNA processing factor 18)
- ATP6V0E1 (ATPase H+ transporting V0 subunit e1)
- ETF1 (eukaryotic translation termination factor 1)
- LEPR (leptin receptor)
- KIF17 (kinesin family member 17)
- DIMT1 (DIM1 rRNA methyltransferase and ribosome maturation factor)
- PTMA (prothymosin alpha)
- UBR7 (ubiquitin protein ligase E3 component n-recognin 7)
- LRPAP1 (LDL receptor related protein associated protein 1)
- UCP3 (uncoupling protein 3)
- POLR2I (RNA polymerase II subunit I)
- CREBBP (CREB binding lysine acetyltransferase)
- ASPN (asporin)
- RAB11FIP2 (RAB11 family interacting protein 2)
- PTPN21 (protein tyrosine phosphatase non-receptor type 21)

Down-regulated or lower (51):
- ZNF862 (zinc finger protein 862)
- CASP10 (caspase 10)
- ACAA1 (acetyl-CoA acyltransferase 1)
- GABRA4 (gamma-aminobutyric acid type A receptor subunit alpha4)
- FBXW10B (F-box and WD repeat domain containing 10B)
- EIF4B (eukaryotic translation initiation factor 4B)
- DNAJC16 (DnaJ heat shock protein family (Hsp40) member C16)
- BICC1 (BicC family RNA binding protein 1)
- TMEM230 (transmembrane protein 230)
- ATXN10 (ataxin 10)
- STX1A (syntaxin 1A)
- DHRS9 (dehydrogenase/reductase 9)
- MTHFD2 (methylenetetrahydrofolate dehydrogenase (NADP+ dependent) 2, methenyltetrahydrofolate cyclohydrolase)
- DNAJC4 (DnaJ heat shock protein family (Hsp40) member C4)
- BEX4 (brain expressed X-linked 4)
- SLC2A6 (solute carrier family 2 member 6)
- ATP2A3 (ATPase sarcoplasmic/endoplasmic reticulum Ca2+ transporting 3)
- EDDM3B (epididymal protein 3B)
- ABCF3 (ATP binding cassette subfamily F member 3)
- ADAMTS7 (ADAM metallopeptidase with thrombospondin type 1 motif 7)
- RFX5 (regulatory factor X5)
- ZNF91 (zinc finger protein 91)
- CALU (calumenin)
- NOP14-AS1 (NOP14 antisense RNA 1)
- ALDH6A1 (aldehyde dehydrogenase 6 family member A1)
- ESRRA (estrogen related receptor alpha)
- ZSWIM1 (zinc finger SWIM-type containing 1)
- NPR2 (natriuretic peptide receptor 2)
- ACSF2 (acyl-CoA synthetase family member 2)
- CHKB (choline kinase beta)
- PRB1 (proline rich protein BstNI subfamily 1)
- GFPT2 (glutamine--fructose-6-phosphate transaminase 2)
- ATF4 (activating transcription factor 4)
- APEH (acylaminoacyl-peptide hydrolase)
- ABCA5 (ATP binding cassette subfamily A member 5)
- ZSCAN5A (zinc finger and SCAN domain containing 5A)
- IL6ST (interleukin 6 cytokine family signal transducer)
- FUBP1 (far upstream element binding protein 1)
- GJB5 (gap junction protein beta 5)
- ARHGAP33 (Rho GTPase activating protein 33)
- DNAH17 (dynein axonemal heavy chain 17)
- B9D2 (B9 domain containing 2)
- YME1L1 (YME1 like 1 ATPase)
- DNTTIP2 (deoxynucleotidyltransferase terminal interacting protein 2)
- ARL2BP (ARF like GTPase 2 binding protein)
- BNIP3 (BCL2 interacting protein 3)
- ZSCAN18 (zinc finger and SCAN domain containing 18)
- AAK1 (AP2 associated kinase 1)
- CDC14B (cell division cycle 14B)
- FLJ42627 (uncharacterized LOC645644)
- ZNF83 (zinc finger protein 83)

Gene list: CPC016 A549 24H-olomoucine-10.0
